Organism: Rattus norvegicus
Source: Enrichr library Drug Perturbations from GEO 2014
Set type: genes differentially expressed after treatment with a drug or compound
Resource: http://www.ncbi.nlm.nih.gov/geo/

Up-regulated or higher (138):
- 1374157_AT
- AA891207
- AA891922
- AA893871
- AA956823
- AA964492
- Adamts4 (ADAM metallopeptidase with thrombospondin type 1 motif, 4)
- AI012419
- AI044316
- AI104213
- AI180340
- AI406802
- AI408264
- AI412099
- AI412294
- AI599365
- Arg1 (arginase 1)
- Atp11b (ATPase phospholipid transporting 11B (putative))
- AW520758
- AW525196
- BE120836
- Becn1 (beclin 1)
- BF284504
- BF398614
- BF401102
- BF408431
- BF548480
- BF558056
- BG374219
- Bhlhe40 (basic helix-loop-helix family, member e40)
- BI288579
- BI290758
- BI291982
- BI301532
- BI303933
- BM385061
- BM385707
- BM390809
- Bpifa1 (BPI fold containing family A, member 1)
- Ccl2 (C-C motif chemokine ligand 2)
- Ccl7 (C-C motif chemokine ligand 7)
- Cdc50a (cell division cycle 50 P4-ATPase accessory subunit A)
- Chia (chitinase, acidic)
- Cldn10 (claudin 10)
- Col4a5 (collagen type IV alpha 5 chain)
- Coq10b (coenzyme Q10B)
- Cpsf6 (cleavage and polyadenylation specific factor 6)
- Creb3l4 (cAMP responsive element binding protein 3-like 4)
- Crem (cAMP responsive element modulator)
- Cxcl10 (C-X-C motif chemokine ligand 10)
- Cyp1b1 (cytochrome P450, family 1, subfamily b, polypeptide 1)
- Dcn (decorin)
- Dmbt1 (deleted in malignant brain tumors 1)
- Dtx3l (deltex E3 ubiquitin ligase 3L)
- Eif3a (eukaryotic translation initiation factor 3, subunit A)
- Ets2 (ETS proto-oncogene 2, transcription factor)
- Etv1 (ETS variant transcription factor 1)
- Fam110c (family with sequence similarity 110, member C)
- Fam171a1 (family with sequence similarity 171, member A1)
- Foxq1 (forkhead box Q1)
- Ftl1 (ferritin light chain 1)
- Gpr155 (G protein-coupled receptor 155)
- Gramd2b (GRAM domain containing 2B)
- Gspt1 (G1 to S phase transition 1)
- H31753
- Hey1 (hes-related family bHLH transcription factor with YRPW motif 1)
- Higd1a (HIG1 hypoxia inducible domain family, member 1A)
- Hk2 (hexokinase 2)
- Hmox1 (heme oxygenase 1)
- Hnrnpa1 (heterogeneous nuclear ribonucleoprotein A1)
- Hsp90aa1 (heat shock protein 90 alpha family class A member 1)
- Hspa2 (heat shock protein family A (Hsp70) member 2)
- Ier5 (immediate early response 5)
- Il6 (interleukin 6)
- Irs2 (insulin receptor substrate 2)
- Kdelr2 (KDEL endoplasmic reticulum protein retention receptor 2)
- Klf10 (KLF transcription factor 10)
- Klf3 (KLF transcription factor 3)
- Lmo7 (LIM domain 7)
- Hbbl1 (hemoglobin subunit beta like 1)
- LOC100363987
- LOC171161
- Tcim (transcriptional and immune response regulator)
- Mapk6 (mitogen-activated protein kinase 6)
- Mdfic (MyoD family inhibitor domain containing)
- Medag (mesenteric estrogen-dependent adipogenesis)
- Mgp (matrix Gla protein)
- Myoc (myocilin)
- Nabp1 (nucleic acid binding protein 1)
- Nr4a2 (nuclear receptor subfamily 4, group A, member 2)
- Nr4a3 (nuclear receptor subfamily 4, group A, member 3)
- Pabpc1 (poly(A) binding protein, cytoplasmic 1)
- Pdcd4 (programmed cell death 4)
- Pgam5 (PGAM family member 5, mitochondrial serine/threonine protein phosphatase)
- Pla2g2a (phospholipase A2 group IIA)
- Plat (plasminogen activator, tissue type)
- Prdx1 (peroxiredoxin 1)
- Procr (protein C receptor)
- Ptgs2 (prostaglandin-endoperoxide synthase 2)
- Rabgef1 (RAB guanine nucleotide exchange factor 1)
- Rap1b (RAP1B, member of RAS oncogene family)
- Rbm3 (RNA binding motif protein 3)
- Rbm39 (RNA binding motif protein 39)
- Rell1 (RELT-like 1)
- Hapstr1 (HUWE1 associated protein modifying stress responses)
- Khdc4 (KH domain containing 4, pre-mRNA splicing factor)
- Rps6 (ribosomal protein S6)
- RT1-Db1 (RT1 class II, locus Db1)
- Rtn4 (reticulon 4)
- Runx3 (RUNX family transcription factor 3)
- Satb1 (SATB homeobox 1)
- Scgb1a1 (secretoglobin family 1A member 1)
- Sdc4 (syndecan 4)
- Sec24a (SEC24 homolog A, COPII component)
- Slc34a1 (solute carrier family 34 member 1)
- Slc7a1 (solute carrier family 7 member 1)
- Smarca5 (SNF2 related chromatin remodeling ATPase 5)
- Smgc (submandibular gland protein C)
- Sod2 (superoxide dismutase 2)
- Spag9 (sperm associated antigen 9)
- Srsf1 (serine and arginine rich splicing factor 1)
- Srxn1 (sulfiredoxin 1)
- St3gal4 (ST3 beta-galactoside alpha-2,3-sialyltransferase 4)
- Steap4 (STEAP4 metalloreductase)
- Stra6 (signaling receptor and transporter of retinol STRA6)
- Tcea1 (transcription elongation factor A1)
- Timp1 (TIMP metallopeptidase inhibitor 1)
- Tm9sf3 (transmembrane 9 superfamily member 3)
- Top1 (DNA topoisomerase I)
- Tp53inp2 (tumor protein p53 inducible nuclear protein 2)
- Tpm1 (tropomyosin 1)
- Tpm2 (tropomyosin 2)
- Txnrd1 (thioredoxin reductase 1)
- Vmp1 (vacuole membrane protein 1)
- Wasl (WASP like actin nucleation promoting factor)
- Zbtb1 (zinc finger and BTB domain containing 1)
- Zfand2a (zinc finger AN1-type containing 2A)
- Zfp703 (zinc finger protein 703)

Down-regulated or lower (143):
- Rpl9 (ribosomal protein L9)
- Eef1d (eukaryotic translation elongation factor 1 delta)
- mt-Co2 (cytochrome c oxidase II, mitochondrial)
- Rpl19 (ribosomal protein L19)
- Boc (BOC cell adhesion associated, oncogene regulated)
- Ubb (ubiquitin B)
- Tubb4b (tubulin, beta 4B class IVb)
- Mecom (MDS1 and EVI1 complex locus)
- BE119164
- Rpl35 (ribosomal protein L35)
- Ctdspl (CTD small phosphatase like)
- Col1a1 (collagen type I alpha 1 chain)
- Scd (stearoyl-CoA desaturase)
- Lgals3 (galectin 3)
- Serf2 (small EDRK-rich factor 2)
- Hmgb1 (high mobility group box 1)
- Zfp422 (zinc finger protein 422)
- Igfbp7 (insulin-like growth factor binding protein 7)
- Serpinb1a (serpin family B member 1A)
- AI105202
- Fam111a (FAM111 trypsin like peptidase A)
- Lyz2 (lysozyme 2)
- Bpifb1 (BPI fold containing family B, member 1)
- Ddit4 (DNA-damage-inducible transcript 4)
- Krt5 (keratin 5)
- Tmem252 (transmembrane protein 252)
- AI071098
- Rdx (radixin)
- Fstl1 (follistatin-like 1)
- Podxl (podocalyxin-like)
- BF283990
- Jun (Jun proto-oncogene, AP-1 transcription factor subunit)
- AI175779
- Slpi (secretory leukocyte peptidase inhibitor)
- Mcpt8l2 (mast cell protease 8-like 2)
- Scrg1 (stimulator of chondrogenesis 1)
- S100a10 (S100 calcium binding protein A10)
- Jarid2 (jumonji and AT-rich interaction domain containing 2)
- Comp (cartilage oligomeric matrix protein)
- Txnip (thioredoxin interacting protein)
- BG664147
- Adh1c (alcohol dehydrogenase 1C (class I), gamma polypeptide)
- mt-Nd2 (NADH dehydrogenase 2, mitochondrial)
- Hspa8 (heat shock protein family A (Hsp70) member 8)
- Ppa1 (inorganic pyrophosphatase 1)
- Cd7 (Cd7 molecule)
- Plcg1 (phospholipase C, gamma 1)
- Terf2ip (TERF2 interacting protein)
- Rpl30 (ribosomal protein L30)
- Aspn (asporin)
- Itm2b (integral membrane protein 2B)
- Cytl1 (cytokine like 1)
- LOC366772 (similar to immunoglobulin heavy chain)
- Rpsa (ribosomal protein SA)
- Cd9 (CD9 molecule)
- Eif3k (eukaryotic translation initiation factor 3, subunit K)
- Zc2hc1a (zinc finger, C2HC-type containing 1A)
- B2m (beta-2 microglobulin)
- BE118404
- Actb (actin, beta)
- Tp63 (tumor protein p63)
- Cavin2 (caveolae associated protein 2)
- BE117010
- Ablim1 (actin-binding LIM protein 1)
- Col11a1 (collagen type XI alpha 1 chain)
- Krt15 (keratin 15)
- Dhrs3 (dehydrogenase/reductase 3)
- Ppp3ca (protein phosphatase 3 catalytic subunit alpha)
- Nfkbia (NFKB inhibitor alpha)
- C3 (complement C3)
- Hbb-b1 (hemoglobin, beta adult major chain)
- AI029194
- Cdo1 (cysteine dioxygenase type 1)
- Dusp6 (dual specificity phosphatase 6)
- Ecpas (Ecm29 proteasome adaptor and scaffold)
- S100a14 (S100 calcium binding protein A14)
- LOC100360491 (60S ribosomal protein L13-like)
- Col9a3 (collagen type IX alpha 3 chain)
- Rpl34 (ribosomal protein L34)
- Serpinb2 (serpin family B member 2)
- AA800750
- Pdk4 (pyruvate dehydrogenase kinase 4)
- Ctsb (cathepsin B)
- Dkk3 (dickkopf WNT signaling pathway inhibitor 3)
- Col2a1 (collagen type II alpha 1 chain)
- Rpl18a (ribosomal protein L18A)
- Cyp2f4 (cytochrome P450, family 2, subfamily f, polypeptide 4)
- Serpinb10 (serpin family B member 10)
- Fgfr3 (fibroblast growth factor receptor 3)
- RGD1564318
- Col9a1 (collagen type IX alpha 1 chain)
- Thbs4 (thrombospondin 4)
- Fhl1 (four and a half LIM domains 1)
- Gpx2 (glutathione peroxidase 2)
- Rpl38 (ribosomal protein L38)
- H19 (H19 imprinted maternally expressed transcript)
- Mcpt1 (mast cell protease 1)
- Atp5f1e (ATP synthase F1 subunit epsilon)
- Acan (aggrecan)
- Alas1 (5'-aminolevulinate synthase 1)
- BF523561
- Ptgr1 (prostaglandin reductase 1)
- Col1a2 (collagen type I alpha 2 chain)
- C1qtnf3 (C1q and TNF related 3)
- Rpl26 (ribosomal protein L26)
- Fabp4 (fatty acid binding protein 4)
- Scin (scinderin)
- Srsf5 (serine and arginine rich splicing factor 5)
- AI043832
- Rpl41 (ribosomal protein L41)
- Tchh (trichohyalin)
- Sfrp2 (secreted frizzled-related protein 2)
- LOC683399
- Ctla2a (cytotoxic T lymphocyte-associated protein 2 alpha)
- Mdh1 (malate dehydrogenase 1)
- Fibin (fin bud initiation factor homolog)
- Depp1 (DEPP autophagy regulator 1)
- Atp5mc3 (ATP synthase membrane subunit c locus 3)
- Fcgbp (Fc gamma binding protein)
- Vim (vimentin)
- Rps12 (ribosomal protein S12)
- Rpl3 (ribosomal protein L3)
- Sult1c3 (sulfotransferase family 1C member 3)
- Pip (prolactin induced protein)
- Ifi27 (interferon, alpha-inducible protein 27)
- Tmbim6 (transmembrane BAX inhibitor motif containing 6)
- AI598339
- Tsc22d3 (TSC22 domain family, member 3)
- Cst3 (cystatin C)
- Rarres1 (retinoic acid receptor responder 1)
- mt-Co1 (cytochrome c oxidase I, mitochondrial)
- BF287018
- Rpl4 (ribosomal protein L4)
- AI103622
- Ccn2 (cellular communication network factor 2)
- Ca3 (carbonic anhydrase 3)
- Col14a1 (collagen type XIV alpha 1 chain)
- Rpl6 (ribosomal protein L6)
- Cnmd (chondromodulin)
- BI273855
- Anxa1 (annexin A1)
- Ackr3 (atypical chemokine receptor 3)
- Rps3 (ribosomal protein S3)

Set: dexamethasone rattus norvegicus gpl1355 gds3746 chdir
Study: GDS3746
